Organism: Mus musculus
Source: Enrichr library SysMyo Muscle Gene Sets
Set type: genes differentially expressed in disease samples or models against controls
Resource: http://sys-myo.rhcloud.com/

Up-regulated or higher (225):
Tor4a, Itgal, Ctse, Stom, Cd93, Cfp, Cxcl13, Mertk, Pnp, Med15, Fcgr4, Mndal, Vim, Ptpn6, Ccl5, Themis2, Ifitm2, Clu, Ctla2a, Arsa, Col4a2, Pik3r5, Clic1, Adh1, Spi1,
Slamf9, Prkcb, Phf11d, Acap2, Plxnd1, Ms4a4c, Nrp2, Kctd12, Rgs10, Arpc3, H2-Q6, Tie1, Tyrobp, Gpx1, Nrp1, Ly86, Ap1s2, Ncf4, Myh9, Camk1d, Nrros, Laptm5, Irf7, Gimap4, Trim30a,
Arhgap30, Irgm2, Clec4b1, Efhd2, Rtp4, Parp14, Igsf6, AB124611, Gbp2b, Cd209f, Marcksl1, Fyb1, Lst1, Ly96, Abcg1, Tubb2a, AF251705, Psmb8, Ms4a6b, Casp4, Tapbp, Ms4a6d, Aif1, Cltc, H2-K1,
Adgre1, Cd53, Cd180, Irgm1, Nckap1l, Hacd4, Rnase6, Gbp3, Ccna2, Msr1, Lipa, Fnbp1l, Saa3, Fgl2, Fcrl2, Ctsh, Fpr1, Plbd1, Cyfip1, Cd274, Itga1, Col4a1, Vwf, Ncapg2, Rac2,
Lcp1, Tmsb4x, Atxn10, Iigp1, Cndp2, Cyba, Cybb, Raph1, Tlr1, Psmb10, Psmb9, Gbp7, Samhd1, Khsrp, Pik3r6, Bcap31, Parp9, Cd72, Trim25, Ifi35, Ptpn18, Irf1, Cd300lb, Limd2, N4bp2l1,
Bin3, Stk17b, Ccr2, Fermt3, Pxdn, Lgals3bp, Gask1b, Cd47, Mpeg1, Clec4a3, Bst2, Apobec1, Pltp, Mcub, Pld4, S100a4, Mvp, Prex1, St8sia4, Sh3bgrl3, Itgb2, Rassf4, Selenop, Bvht, Wfdc17,
Slfn2, Ifitm6, Ifi27, Pik3cg, Hpcal1, Cd209g, Gzma, Eva1b, Ms4a4b, Myo9b, Lyn, Ctla2b, Fgr, Ccl6, Srgn, Rap1b, Galk2, Alox5ap, Spp1, H2-D1, Cd52, Cp, Igfbp7, Dnmt1, Itpkb,
Cxcl9, Adgre4, Ifi202b, Blvrb, Ms4a7, Mmp9, Nfkbie, Calr, Gpsm3, Arhgdib, Ccl9, Nfkbiz, AW112010, Grn, Ifitm3, Rab13, Hck, Slfn8, C3ar1, B2m, Abracl, Wdfy4, Ms4a6c, Cotl1, Atad2,
Was, Gnai2, Cyp2e1, Coro1a, Ctss, Rp2, Tap1, Ptprc, Ikzf1, Ctsc, Csf2rb, Fxyd5, Gbp2, Fcer1g, Cd44, BC028528, Gda, Atp6ap2, Pecam1, Ecscr, C3, Slfn4, Lyz2, Lxn, Prdx4

Gene set: MGS1389 Murine muscle 2d post treatment TLR4 agonist GLA v control PBS treated GSE43373
Study: GSE43373
